Gene set: BRD-K30682979
Species: Homo sapiens
Database: Harmonizome dataset LINCS L1000 CMAP Chemical Perturbation Consensus Signatures
Set type: small molecule perturbation
Association: gene-small molecule associations by differential expression of gene following small molecule perturbation
Measurement: gene expression by L1000 assay

Increased expression (218):
MAPK13, TRH, TBXA2R, CCL2, LAMA3, DDX52, GP5, STXBP2, TCIM, PJA1, SLC2A1, ALDH1A3, SEC61A2, SNRPB, EBF2, CYP26B1, MAP1LC3C, MFAP2, IL21R, DUSP14, SHB, MATN3, CD244, BATF3, ZNF536,
HIGD1B, RFTN1, GPR4, KRT37, OPA3, ANOS1, KLF12, ADRA2C, CHAD, HEG1, LRRC32, NXPE3, FZD1, DRAM1, CH25H, SLPI, KCNK3, WNT11, ZNF423, LAMA2, ABHD14A, MUC1, PIH1D1, CRIP1, SEMA3G,
TMEM165, CSF3, MEOX2, LSM2, WWTR1, ZNF639, LAIR2, DDOST, ZNF197, GATC, ACSL5, DKK1, LIMA1, CD177, GP2, FABP3, ZNF493, UBL4A, PSMD7, SIK2, TFG, DEFB4A, CDCA4, ATF1, IVL,
BDKRB1, SSR4, SNCAIP, RXYLT1, GRSF1, SAMD4A, TGFB1I1, TMEM14A, STX18, ZBED2, TMLHE, PLS1, MPDU1, RNLS, ADAMTSL2, TAS2R9, VWA8, C12orf43, SLC35F2, SMYD2, TGM1, MRPS30, AIPL1, STAC, TRMT61A,
BAG5, WNT2, SYNE3, TMC7, SH3PXD2A, PI3, ABCG4, DHRS7B, CCDC28B, DAD1, MBD5, PXDC1, PKD1L1-AS1, CAVIN3, RAB8A, BCAS1, HK2, RABEPK, PTPRCAP, MFAP4, ANO10, SYDE1, PPARG, RASAL2, DSPP,
MCAM, CYP24A1, WFDC1, PRMT5, GUCY1A2, CHST2, GLRX5, IL26, STON1, DMC1, MAFF, KAZALD1, CRISPLD2, TBX4, APOLD1, OR3A2, CYP2W1, EFEMP2, ITPKC, ABCA11P, SLC10A3, PEX3, LGALS3BP, SV2C, DENND2D,
DDA1, IKZF4, SLIT2, PRF1, SNCG, NYX, GJA4, RASSF1, ASXL1, SCN5A, DNAJC16, FRAS1, FBLN2, POLH, SCGB1D1, GLT8D2, EVA1B, GALNT2, PFAS, BIN1, FBXO22, VGLL3, COX6A1, BYSL, SRPRA,
TNIP2, C1orf56, KCNK10, POP5, SPRR2B, TLCD3A, DOCK5, PDCD2, CHPT1, BANK1, EFCAB11, DRC8, PDCD1LG2, CD248, HCN2, NME4, TGFBI, ANKRD1, KCNJ15, PAPPA2, STEAP4, TRAPPC2L, SLC17A9, HDAC4, EIF5,
KCNK15, PEAK1, RNF170, EXOSC1, MCTS1, CTTN, DYNC2LI1, PIGG, C3orf18, NABP1, CD7, NPR3, HOMER2, FBL, MSX1, NEU2, HNRNPAB, GARRE1

Decreased expression (220):
CD4, HSP90B2P, DCT, ITGB5, PIK3C2G, SDCBP, PMEL, STK25, API5, SETX, FAM184A, SUPT5H, RPS6KA6, BMX, SLC7A7, CREB1, CBR1, KATNIP, MS4A6A, SEC24B, DIAPH2, EFHD1, INA, DGKZ, CAMKV,
BLCAP, N4BP2L2, EXT1, LRRC8D, PRDM13, GABBR1, NAXD, GDF3, SCPEP1, TPP1, MAT1A, C14orf132, WRN, ZNF638, SIKE1, IGSF3, ROPN1B, RPS4X, IMMT, FOXN2, CBFA2T2, CAPN10, RNASE2, ZCCHC2, SERHL2,
CCNI, CLEC4M, NSUN5, GABRB1, PBX1, MRNIP, GOLGA8H, SLC45A2, VTCN1, CD14, SGSM3, DOK2, ZBTB14, ARHGEF9, RIC3, GABRB3, E4F1, SUN1, DNAH6, GLOD4, HABP2, LUC7L, CPVL, RESF1, ATP4B,
PRODH, FARP2, TOP3B, RAD54L2, HRK, CBS, PRG3, PKD1, KIDINS220, HERC5, SLC17A7, NBPF10, ARIH2, CLCN7, RAF1, SDC3, HMGXB3, SV2B, ADNP2, HEXA, SEC62, ASIC3, TELO2, STX1A, DPY19L1P1,
NAGK, MAP3K11, ERBB4, LIN28A, KIAA0930, GSPT2, SS18L1, IFNA21, RECQL4, PRCC, NUDT11, SMAD5-AS1, CAMK2B, BLM, IFT122, BMPR2, NUP214, NR0B1, ARHGAP45, ILKAP, TRIM45, PHACTR1, TBC1D1, SART1, PPWD1,
NXF2, AKAP9, SMARCD2, PTMA, EIF4A2, PUM2, SOX10, PHKA1, SYCP2, POLDIP3, AADAC, PICALM, GPR63, ZSWIM8, NUMA1, ALDH1L1, CCR1, VNN2, PHF21A, SERPINB2, DLG3, XAF1, SPG21, KDM7A, ALB,
MORC3, CORO7, NDST3, DGS2, MYB, SP100, HK3, PTPRF, AMT, GGA2, MAN2B1, LRP2BP, PLXNB2, WASF3, DCLK1, RBM4B, NCAN, SNX13, ADCY2, APOBEC1, AKAP13, ITGAL, RRAGA, ACTR3B, PI4KA,
SH3BGRL, PILRB, THUMPD1, NUP62, INTS1, CLC, DDIT3, KDM6A, GRAMD1B, SCUBE3, TFAP2A, NAP1L2, ZNF862, TMCO6, SH2B1, LRTM1, PRR14L, STARD5, ARNT2, INPPL1, PRR36, HPCAL4, RUBCNL, GPR137B, STX16,
EPHB6, FZD3, CCT3, NSUN5P1, ING2, FBXO41, ATRNL1, GBP2, SLC27A6, ENTREP1, GNB3, HIP1R, RAC1, TM4SF4, HIPK2, GLYR1, EPHX2, DNAL4, DSG2, ZBTB17
